# Genes Down-Regulated In Myotonic Dystrophy 2 Markes In Human Frontal Lobe GSE68890

Organism: Mus musculus
Source: Enrichr library HDSigDB Mouse 2021
Set type: gene signatures collected for Huntington's disease research
Resource: https://www.hdinhd.org/

Genes (24):
Anxa8 Cfap20dc Creb3l3 Defa31 Gdpgp1 Gsdme Ifitm1 Ifitm2 Matn1 Pkd1l2 Plekhs1 Psca Ptprf Rbpjl Rgl2 Rho Shmt2 Slc46a2 Slc7a3 Slc7a5 Smoc2 Tktl1 Tmem255b Vnn1

Study: GSE68890
